Organism: Homo sapiens
Source: Enrichr library RummaGEO DrugPerturbations 2025
Set type: genes differentially expressed after treatment with a drug or compound
Resource: https://rummageo.com/

Up-regulated or higher (1002):
AARS1, ABCC1, ABHD14B, ABHD4, ACE, ACTN1, ACTR3, ADAMTS10, ADAMTS6, ADAMTSL4, ADAMTSL5, ADARB1, ADCY5, ADCY7, ADCY9, ADD1, ADGRA2, ADGRB3, ADGRL1, ADGRL2, ADI1, ADIPOR2, AFF3, AGAP2, AHNAK2,
AJUBA, AK1, AKR1B10, AKR1E2, ALDH1L2, ALDH2, ALDH3B1, ALDH4A1, ALDH5A1, ALKBH2, ALKBH7, ALPK1, AMFR, ANK2, ANKFY1, ANKMY2, ANKRD1, ANKRD13A, ANKRD27, ANKRD6, ANO4, ANPEP, ANXA11, AP1G1, AP5B1,
APBA2, APBB1IP, APBB2, APEH, ARC, ARHGAP28, ARHGAP44, ARHGEF10, ARHGEF17, ARHGEF25, ARL10, ARL2BP, ARPIN-AP3S2, ARRB2, ARSI, ASB13, ASH2L, ASNS, ASPNAT, ASS1, ATF4, ATG16L2, ATP2A3, ATP5F1C, ATP5MC2,
ATP8B2, ATP8B3, AZIN2, BAG2, BAIAP2L2, BAIAP3, BARHL2, BBS2, BCKDHB, BCL11A, BDNF, BEND4, BLTP3A, BMP8B, BNC1, BRD2, BTBD1, BTN2A2, C16orf96, C19orf12, C19orf81, C1D, C1QTNF5, C1R, C3orf18,
C6orf47, C6orf62, C8orf33, C8orf82, CALCOCO1, CALCOCO2, CAMK2D, CAMK2G, CAMKK1, CARS1, CATSPERZ, CAVIN2, CCDC102A, CCDC12, CCDC174, CCDC8, CCDC80, CCDC92, CCL28, CCNB1IP1, CCNDBP1, CCNI, CCNY, CD63, CD68,
CDC37, CDC42BPA, CDC7, CDIP1, CDK2, CDKN2C, CDYL, CECR2, CELF2, CELSR2, CELSR3, CERS4, CES2, CES3, CFAP251, CFAP47, CGREF1, CHAC1, CHCHD1, CHMP1B, CHMP4C, CHRAC1, CHRDL1, CHRNB1, CHST10,
CIAO1, CITED2, CKAP4, CKB, CLEC11A, CLEC16A, CLIP3, CLMP, CLSTN3, CMTM3, CNOT11, CNTNAP1, COCH, COL1A1, CORO1C, COX7A2, COX7A2L, CPE, CPEB1, CPNE2, CPNE7, CPNE8, CPZ, CREB3L1, CRIM1,
CRK, CRTAP, CSDC2, CSH2, CSKMT, CSPG4, CT45A10, CTCFL, CTDSP2, CTNND2, CTSB, CTTN, CUL7, CYB5D2, CYFIP2, CYTH3, CZIB, DAG1, DAGLB, DAND5, DAPK1, DBNDD2, DCAF11, DCAF12L1, DCAF12L2,
DCP1B, DCTN2, DDIT3, DDX19B, DEF6, DENND2A, DENND5B, DES, DIP2C, DIPK1B, DKK3, DLC1, DLK2, DLX4, DMRT3, DMTN, DNAAF9, DNAJC6, DNALI1, DNMT1, DOCK1, DOCK3, DOK4, DPH1, DPH3,
DPH5, DRAM1, DTNBP1, DTX3, DUSP12, DZIP1, EBF4, ECHDC2, ECHDC3, ECI1, ECI2, ECM1, EEF1A2, EEF1D, EEF1E1, EEF1G, EEF2, EFEMP2, EFNB3, EGLN1, EHD2, EIF1B, EIF3H, ELOVL3, EMC10,
EML1, EMP3, ENO3, EPB41L3, EPB41L5, EPDR1, ERBB3, ERC1, ERLIN2, ERVMER34-1, ESD, ESYT1, ETV5, EXD2, EXOC4, EXT1, EYA4, F12, F7, FAM124A, FAM133A, FAM168A, FAM50B, FAM78A, FBH1,
FBLN2, FBLN7, FBXL7, FBXO17, FBXO25, FBXO34, FBXW4, FERMT2, FEZF1, FGF12, FGF13, FGF5, FGFR4, FHL2, FIBCD1, FKBP9, FKBPL, FLNC, FLRT2, FLT4, FLYWCH1, FLYWCH2, FMN2, FNBP1, FNDC10,
FNDC3A, FNTA, FOLR2, FOXD1, FOXG1, FOXJ2, FOXO6, FSTL3, FTL, FTO, FUOM, FYCO1, FZD2, GABRA5, GADD45B, GALNS, GALNT17, GALP, GAMT, GARS1, GAS2L3, GAS6, GAS7, GDI2, GFRA1,
GGT7, GIT2, GLB1, GLMP, GLOD4, GLT8D1, GMNN, GMPR, GMPR2, GNAL, GNAO1, GNGT2, GNS, GPC6, GPR143, GPR176, GPSM3, GPT2, GPX3, GPX8, GRAMD1B, GRTP1, GSE1, GSTM3, H1-0,
H2AC25, H6PD, HAGH, HAND2, HBQ1, HCFC1R1, HDAC5, HEATR3, HEATR5A, HEG1, HERPUD1, HEXIM1, HHIPL1, HKDC1, HLA-C, HLA-DMA, HLA-DQB2, HLA-DRB1, HMGN4, HNRNPF, HOXC10, HOXC6, HPDL, HS3ST3A1, HSD11B1L,
HSD3B7, HSPA2, HSPB6, IARS1, IBA57, ICA1, IFI27, IFITM2, IGDCC4, IGF2BP1, IGFBP3, IGFBPL1, IKBKB, IL18, IL31RA, ILRUN, IMPDH2, INHBE, INPP5J, INPP5K, INPPL1, IPO5, IQSEC3, IRAK1BP1, IRF9,
ISCU, IST1, ISYNA1, ITGA2B, ITGA4, ITGA5, ITGAX, ITM2A, JADE1, JARID2, JDP2, JRK, KANSL3, KBTBD11, KCNN1, KCNN2, KCNQ5, KCTD8, KDELR3, KHNYN, KIF13A, KIF17, KIF26A, KLF13, KLF6,
KLHDC8B, KLHL14, L3MBTL4, LAMC3, LAMP5, LARP4B, LARP6, LAYN, LEMD2, LHPP, LHX6, LIMA1, LIMS2, LLGL1, LMCD1, LMF1, LMNB2, LMO4, LMX1B, LOC102724560, LONP1, LRCOL1, LRRC10B, LRRC3, LRRC4B,
LTBP3, LTBP4, LUC7L, LYRM2, LZTS3, MAEA, MAF1, MAG, MAGED2, MAGEL2, MAGI3, MAJIN, MAN2B2, MAP1B, MAP1LC3B, MAP3K12, MAP3K15, MAP3K7, MAP4, MAPRE2, MAPT, MARS1, MATN2, MBIP, MC1R,
MCU, MCUR1, MDGA2, MED11, MED13L, MED20, MEIOC, MEIS3, METRN, METTL16, MGMT, MICOS13, MICU1, MINDY1, MKRN1, MKX, MLF2, MLH1, MMP1, MMP15, MMP24OS, MORN4, MPG, MPPE1, MRAS,
MRC2, MRGPRF, MRPL13, MRPL34, MRPS11, MRPS16, MRPS27, MRPS35, MRPS9, MSLN, MSR1, MSRB1, MSRB3, MTA3, MTCL1, MTHFD1, MTHFD2, MTHFR, MVP, MX2, MXD4, MXRA8, MYEOV, MYL6, MYL9,
MYLIP, MYLK, MYO15B, MYO16, MYO1E, MYO3A, MYOF, MYOM3, MYRF, NACA, NALF2, NAP1L3, NBPF26, NBPF4, NCAM2, NCBP3, NCOA2, NDN, NDST2, NDUFB10, NEFH, NEK3, NEK6, NEO1, NES,
NEXMIF, NHLRC1, NIPSNAP1, NKX6-1, NLGN2, NLRP1, NME4, NMRAL1, NNMT, NOB1, NOL4, NOP53, NOTCH2, NPR1, NPTXR, NPY, NR3C1, NRK, NSMCE2, NT5C, NUDT3, NUP153, NYNRIN, OBSCN, OCEL1,
OLFM2, OPTN, OR2W3, ORC3, OS9, OSBPL6, OTOF, OTOP2, OVCA2, OXTR, P2RX4, P4HTM, PABPC1, PAFAH1B1, PAK1IP1, PALM, PAPSS2, PARP3, PAX9, PCBD1, PCBP2, PCDHB16, PCDHB5, PCDHB6, PCK2,
PCNX2, PCOLCE, PDCD6IP, PDE4A, PDGFRB, PDLIM3, PDPN, PDPR, PDXDC1, PEBP1, PEX6, PFDN5, PGGHG, PGLS, PGR, PHACTR4, PHETA2, PHGDH, PHYHD1, PHYKPL, PIANP, PIEZO2, PITPNM3, PKDREJ, PKN3,
PLAAT1, PLAC8, PLCB4, PLEKHA4, PLIN3, PLK2, PLPPR2, PLXDC2, PLXNC1, PM20D2, PNMA3, PNPLA7, PNRC1, PODXL2, POGLUT3, POLR1A, POLR1H, POLR2B, POLR3B, POU6F1, PPFIA2, PPM1H, PPM1M, PPP1R11, PPP2CB,
PPP3CA, PRAF2, PRAME, PRDM13, PRDM4, PRKCA, PRKCQ, PRMT2, PROS1, PRSS16, PRSS21, PRX, PSAT1, PSG4, PSG9, PSRC1, PTK2, PTMS, PTPN21, PTPN9, PTPRN2, PTPRS, PWP1, PXDC1, PXK,
PYCR1, PYGL, QARS1, QNG1, QPRT, R3HDM1, RAB11FIP1, RAB5B, RAB6B, RANBP9, RAP1GAP2, RARS2, RASAL1, RASAL2, RASGEF1C, RBL2, RBM24, RBM5, RBMS3, RBP7, RBSN, RDX, REC8, REXO2, RFTN1,
RGS10, RGS12, RGS14, RGS3, RHOA, RHOBTB3, RHPN2, RIMKLB, RIN1, RIPK1, RNASE4, RNASEK, RND2, RNF10, RNF11, RNF157, RNF185, RNF187, RNF41, RNF5, ROBO3, RPL10A, RPL13A, RPL14, RPL15,
RPL26, RPL3, RPL30, RPL31, RPL36, RPL4, RPL41, RPL5, RPL7, RPL8, RPLP0, RPP25, RPS10, RPS14, RPS15A, RPS29, RPS3, RPS6KL1, RPSA, RRAGD, RRAS, RSPO4, RSU1, RTCA, RTN3,
RTN4RL1, RUNX3, RUSC2, RYR1, SALL2, SAMD4A, SARS1, SAV1, SCAPER, SCARB2, SCFD1, SCN1B, SCN4B, SDC3, SDHAF4, SEC14L1, SEC22B, SEC22C, SEC31A, SEMA3E, SEMA3G, SEMA4G, SEMA6B, SENP6, SEPTIN10,
SERPINB1, SERPINB6, SERPINE1, SERPING1, SETD2, SFMBT2, SFTPA2, SGPL1, SH3GLB1, SH3PXD2A, SHC1, SHF, SHMT2, SIAE, SIDT2, SIM1, SIRT5, SIX5, SLC16A5, SLC17A9, SLC1A4, SLC25A23, SLC25A3, SLC25A37, SLC27A1,
SLC2A3, SLC33A2, SLC35A1, SLC35F3, SLC48A1, SLC66A3, SLC6A17, SLC6A9, SLC7A11, SLC9A5, SLFN11, SLFN13, SLIT3, SLITRK5, SMAP1, SMARCD3, SMG6, SMIM10, SNAP91, SNAPC1, SNPH, SNRPN, SNX1, SNX29, SOAT1,
SOBP, SOX1, SOX12, SOX30, SPARC, SPATA20, SPIDR, SPINK5, SPIRE1, SPSB4, SPTAN1, SPTB, SPTLC2, SRP72, SSBP3, SSH1, SSR1, ST3GAL3, STAG3, STEAP1B, STING1, STK32C, STOM, STUB1, STXBP6,
SULT4A1, SUMF1, SYDE2, SYNE3, SYNGR3, SYT17, SYT7, TACR2, TAF2, TANGO6, TARBP2, TASOR2, TATDN1, TBCE, TBX18, TCEA3, TCF15, TCF25, TCF7L2, TDRD5, TFAP2A, TFR2, TGFBI, TGFBR3, THBS3,
THG1L, THOC6, THSD7A, TIE1, TIMP1, TJP1, TLCD2, TLCD5, TLE2, TLN2, TM7SF2, TMEM14C, TMEM184A, TMEM42, TMEM43, TMPRSS4, TNFRSF9, TNFSF9, TNNT1, TNXB, TOB2, TOM1, TPM1, TPM2, TPPP,
TRAP1, TRAPPC9, TRIM59, TRIO, TRNP1, TRPM4, TSC22D3, TSFM, TSNARE1, TSPAN9, TSPYL5, TTC12, TTC14, TTC28, TTL, TTLL7, TUBB2A, TUBB6, TWF2, TXNRD1, TYSND1, UAP1, UBE2J1, UBE3B, UBL3,
UBXN8, UCP2, UGT8, ULBP1, UMAD1, UNC50, UQCC1, URI1, USP25, USP54, VASH1, VAT1, VAV1, VCL, VDAC3, VIM, VLDLR, VPS36, VSIG2, WARS1, WARS2, WASHC5, WBP1L, WDR25, WDR48,
WIPF1, WNT3, WNT5B, WRNIP1, XPC, XPOT, XYLB, YARS1, YBX2, YWHAH, ZCCHC24, ZDHHC1, ZDHHC11, ZDHHC7, ZEB2, ZFP3, ZFP37, ZFP82, ZFP90, ZKSCAN3, ZMYND11, ZNF239, ZNF251, ZNF257, ZNF280A,
ZNF300, ZNF32, ZNF382, ZNF397, ZNF429, ZNF431, ZNF446, ZNF471, ZNF521, ZNF566, ZNF568, ZNF578, ZNF589, ZNF607, ZNF677, ZNF699, ZNF7, ZNF706, ZNF714, ZNF730, ZNF75A, ZP3, ZSCAN12, ZSCAN18, ZSCAN26,
ZYG11A, ZZEF1

Down-regulated or lower (799):
ABCC3, ACO1, ACSL1, ACSL5, ADAM19, ADAMTS12, ADAMTS9, ADAT1, ADGRA3, ADGRF1, ADGRF4, ADGRG1, ADM, ADNP2, ADRB2, AFAP1, AFAP1L1, AFAP1L2, AFDN, AGA, AGO1, AGPAT3, AIG1, ALDH18A1, ALDH1A3,
ALG8, AMER1, AMIGO2, AMOTL1, AMPD3, ANKEF1, ANO9, ANOS1, ANTXR2, AOPEP, APLN, APLP1, APLP2, APMAP, APOBEC3B, APOBEC3C, APOBEC3F, APOBEC3G, AQP3, ARFGEF3, ARHGAP22, ARHGAP24, ARHGAP26, ARHGAP8, ARHGDIB,
ARHGEF19, ARHGEF26, ARHGEF35, ARHGEF37, ARHGEF40, ARK2N, ARL4C, ARPC1A, ARPC4-TTLL3, ASAP2, ASCC3, ASTN1, ATG16L1, ATP2C2, ATP5MF, ATP5PF, ATPAF1, B2M, B3GNT3, B4GALT1, BACE2, BAIAP2L1, BARD1, BDKRB2, BICD2,
BLCAP, BLTP2, BLVRA, BMAL1, BNC2, BRCA1, BRD1, BRD9, BRI3BP, BRINP2, BRK1, C2CD2, C2orf68, C3, C6orf141, CA2, CABLES1, CACHD1, CACNG4, CADM4, CALHM6, CAMK2N1, CARD6, CASK, CASP6,
CAV1, CAV2, CCDC69, CCDC71L, CCDC9B, CCL13, CCL20, CCND1, CCRL2, CCT8, CD274, CD44, CD55, CD59, CD82, CDC42BPG, CDC45, CDC50B, CDC6, CDH13, CDH15, CDK12, CDKAL1, CDPF1, CDYL2,
CEMIP2, CENPN, CENPV, CEP43, CEP85, CERK, CHAF1B, CHST11, CHST15, CIITA, CKMT1B, CLCN2, CLDN1, CLDN7, CLSPN, CMBL, CMIP, CMSS1, CNDP2, CNTNAP2, CNTNAP3, COBLL1, COL13A1, COL16A1, COL17A1,
COL27A1, COL4A6, COL7A1, COL8A1, CORIN, CORO1A, CPA4, CREG1, CRISPLD2, CRKL, CRLF1, CRMP1, CRYBG1, CSF2, CSRP2, CSTB, CSTF2, CTDSPL, CTSC, CTSD, CXCL1, CXCL16, CXCL5, CXCL8, CYTH1,
CYYR1, DACT2, DCAF12, DCBLD1, DCBLD2, DDB2, DDX24, DHRS3, DHX34, DNAJA4, DNER, DNM1, DOCK2, DOCK4, DONSON, DPYSL2, DROSHA, DSE, DTX2, DTX4, DUS4L-BCAP29, DUSP10, DUSP4, DUSP5, DUSP6,
DYRK1A, E2F3, E2F7, E2F8, EBNA1BP2, EDARADD, EDN1, EEPD1, EFHD2, EFNB2, EFS, EHD3, EHD4, EIF1AY, EIF2B5, EIF4EBP2, EIF4G2, ELF3, ELL2, ELOA, EMC3, ENC1, ENGASE, ENOSF1, EPAS1,
EPCAM, EPHA1, EPHB2, EPS8, ERAP1, ERAP2, ERP44, ERRFI1, ESM1, ESRP1, ETS2, ETV4, ETV6, EVA1A, EXT2, EXTL3, EYA2, F11R, F2R, F2RL1, FAM107B, FAM110C, FAM120A, FAM120AOS, FANCD2,
FAT3, FBXO32, FDFT1, FDPS, FEN1, FERMT1, FHDC1, FHIP1A, FLRT3, FLT1, FMNL2, FMNL3, FNDC3B, FOXA2, FOXL1, FOXO3, FOXQ1, FRMD3, FRMD4A, FUBP1, FUT8, FZD9, FZR1, GABBR2, GALNT18,
GALNT3, GART, GBP4, GCC1, GDA, GFPT2, GGCX, GJB6, GLIPR2, GLIS3, GLUL, GMPS, GOLGA2, GOLGA7B, GOLIM4, GPAT3, GPD2, GPR161, GPR87, GPRC5B, GRB10, GRB7, GREB1L, GRHL2, GRK3,
GSAP, GSDMC, GTF2H1, GZF1, HADH, HAS3, HAUS1, HBEGF, HCAR1, HDAC9, HDGF, HEBP2, HILPDA, HIVEP2, HJURP, HMGA2, HMGB1, HOOK2, HOXA9, HOXB3, HOXB5, HOXD11, HPSE, HRAS, HSD17B2,
HSD17B7, HSPA5, HSPH1, HTRA1, HUNK, ICOSLG, IDH2, IFNGR2, IFRD1, IGF2BP3, IL1A, IL1B, IL1RAP, IL22RA1, IMMP1L, INA, INAFM2, INAVA, INHBA, IRAK2, IRF1, IRF8, IRS1, ITGA2, ITGA3,
ITGB5, ITPRID2, JAG1, JCAD, KCNJ15, KCNK1, KCNN4, KCNS3, KDM5D, KDM6A, KDSR, KIAA0040, KIAA1217, KIAA1549, KIAA1549L, KIAA1671, KLF10, KLF5, KPNA4, KRT15, KRT17, KRT6A, KYNU, LAMA4, LAMB1,
LAMB3, LAMC1, LAMC2, LAMP3, LAPTM5, LCN2, LDAH, LDHA, LDLR, LFNG, LHFPL3, LIF, LIPG, LOC102724023, LOC102724428, LPAR1, LPL, LRIG1, LRP12, LRRN1, LUZP1, LY75-CD302, LYNX1, LYPD6, MACROH2A1,
MALT1, MAMDC2, MAP3K5, MAP3K7CL, MAP7, MAPK13, MAPKAP1, MAPKBP1, MARVELD3, MAST4, MCC, MCM10, MECOM, MEX3A, MFSD2A, MFSD6, MGST1, MICAL2, MIS18A, MKRN2, MLKL, MLPH, MMP1, MMP2, MOB3B,
MPG, MPP3, MPZL3, MREG, MRI1, MRPL32, MRPL39, MSANTD3, MSX2, MTCH2, MTMR14, MTSS1, MX1, MXRA5, MYB, MYH14, MYH16, MYO10, MYO18A, MYO1B, MYO5C, NAP1L4, NAT10, NAV3, NCBP1,
NCEH1, NCKAP5, NDUFS1, NECTIN1, NEDD4L, NEFL, NELFCD, NENF, NF1, NF2, NFATC2, NFIL3, NFKB1, NFKBIZ, NGB, NHS, NID1, NKX1-2, NKX3-1, NLGN4X, NLRP3, NOL9, NOMO3, NOS1AP, NPC1,
NPC2, NR2F1, NRP1, NRP2, NSMAF, NSUN2, NUP155, NUP160, NUP205, NUP43, NUP98, NXN, OAS3, ODF2, OLR1, ONECUT2, ORAI2, OSBPL10, OSBPL3, OSMR, P2RX5, P4HA2, PABPC4, PACC1, PADI1,
PADI2, PALLD, PANX1, PBX1, PCDH1, PCDHGB6, PCDHGC3, PDE8A, PDE9A, PDGFB, PDIA4, PDK3, PDLIM5, PDXK, PDZD2, PER2, PERP, PEX19, PHF2, PHLDA1, PHLDB2, PIGS, PIK3R3, PKP2, PLAU,
PLCXD2, PLEKHG4B, PLEKHG6, PLIN2, PLK3, PLXNA2, PMEPA1, PNO1, POLE3, POLR1G, POLR2F, POLR2J3, POMZP3, PPARG, PPIH, PPL, PRDM1, PRG2, PRPF4, PRRG4, PRSS8, PSMB2, PSMC2, PSMD11, PSME4,
PSTPIP2, PTGER4, PTGES, PTGFRN, PTGS2, PTHLH, PTK2B, PTN, PTPN14, PTPN3, PTPRE, PTPRG, PTPRK, PTTG1IP, PTX3, PUM3, PUS7, PXDN, RAB31, RAET1L, RALGAPA2, RANBP1, RASEF, RASSF10, RBM28,
RBM47, RBP1, RBPMS, RCAN1, RCC2, RFWD3, RGMB, RIGI, RIN2, RINT1, RIPK4, RNASE3, RNF138, RNF24, RORA, RP1L1, RPL9, RPS4Y1, RRM1, RRM2, RRP1B, RSKR, RUNX1, S100A10, S100A11,
S100A2, S100A9, SAAL1, SACK1B, SAMHD1, SCAMP5, SCEL, SCGB3A2, SCNN1A, SDC4, SDK1, SEC13, SEC23B, SEMA4D, SEMA5A, SEMA7A, SEPSECS, SERPINA1, SERPINB2, SERPINE2, SETD5, SFT2D2, SFXN1, SGK1, SGPP2,
SH3BP1, SH3RF2, SHISA2, SHROOM2, SIPA1L1, SKA3, SLC12A7, SLC16A3, SLC1A3, SLC20A1, SLC22A3, SLC22A5, SLC25A13, SLC25A25, SLC25A5, SLC37A1, SLC37A2, SLC40A1, SLC43A3, SLC71A2, SLC9A7, SLCO4A1, SLIT2, SLTM, SMARCE1,
SMG7, SMIM29, SMIM43, SMOC2, SMOX, SMURF1, SMYD2, SNN, SNRPB2, SNX25, SOAT2, SOCS2, SORBS1, SORBS2, SORL1, SOX4, SOX7, SOX9, SPACA6, SPAG5, SPNS1, SPOCD1, SPOCK1, SPRR2D, SPRY4,
SQLE, SRPK2, SRPX2, SRRT, STAT3, STAT5B, STC2, STEAP1, STK10, STMN3, STRIP2, STX3, SUMO2, SUN2, SUPT6H, SVIL, SYNDIG1, SYNJ1, SYNJ2, TAB3, TACSTD2, TATDN2, TBC1D8, TBX1, TBX3,
TCERG1, TCF7, TCOF1, TEAD2, TENT4A, TES, TET1, TET3, TFAP2C, TFG, TFRC, TGIF2, TGM2, THBS1, THBS2, THSD7B, TIMP3, TINAGL1, TJP2, TLE3, TLE4, TLR4, TM4SF1, TMEM101, TMEM125,
TMEM154, TMEM200A, TMEM237, TMEM248, TMEM51, TMEM98, TMSB4Y, TNFAIP2, TNFAIP3, TNFRSF10A, TNFRSF10B, TNFRSF11B, TNFRSF19, TNFRSF1B, TNFRSF21, TNIK, TNIP1, TNNC1, TNNT3, TNS3, TOMM5, TOX4, TP63, TRAPPC11, TRAT1,
TRIB1, TRIB2, TRIM14, TRIM16, TRIM22, TRIM29, TRIP13, TSEN2, TSPAN13, TSTD1, TTC39C, TUBB, TXN2, TYRO3, U2AF1, UBASH3B, UBE2F, UBE2L3, UCHL3, UGT1A10, UPP1, URB1, URGCP, USP48, UTP25,
VAMP8, VEGFC, VEPH1, VGLL4, VOPP1, WASL, WDR5, WIPF2, WNT7B, WRAP73, WSB1, WT1, WWTR1, XDH, XYLT1, YWHAG, ZBED4, ZC3H12A, ZDHHC13, ZNF3, ZNF551, ZNF697, ZNF704, ZNF853

Gene list: GSE128730 3 V 5 NERATINIB HUMAN
Study: GSE128730
